# Il-6 Therapy-Induced Glycolytic Phenotype GSE146197 1

Organism: Homo sapiens
Source: Enrichr library RNAseq Automatic GEO Signatures Human
Set type: genes differentially expressed between conditions of a GEO RNA-seq study

Up-regulated or higher (250):
CYBA, MAP7D2, SNAI2, AC004231.7, STXBP6, HECW2, STEAP3, SLC24A2, GGT1, CHMP1A, HERC4, CTSK, STEAP1B, GLIS1, NABP1, SPATA18, BDKRB1, RBMY2QP, KRTAP1-5, CHRNA7, AOX1, ATP5PB, KDELR3, SAGE1, RAB3B,
BDKRB2, CLEC11A, HSD3B7, HS3ST3A1, C14orf132, DSE, PAQR5, PPP1R7, TMEM233, C3, MYO1D, IL1B, GRIA3, TRPM8, GREB1L, SHANK1, FHAD1, PLPPR4, AC013461.1, RFTN1, HDLBP, FGFR1, PTPN22, TBX2, FAP,
CYP2R1, SVIL2P, KCNQ3, PGAP4, COL1A2, TNNT1, CYP1B1, COL12A1, GALNT12, EPAS1, NRXN2, C19orf81, STEAP1, LOX, MLPH, HOXD8, DLC1, ACO1, RSU1, ELAPOR1, TRPA1, IER3, EML1, ZFY, GABRA3,
CD40, SEC13, RP11-1070B7.2, MGST1, RHOC, ADGRE1, PTGFRN, CCN3, USP9Y, VWA5A, ITGA11, CYB5A, AQP9, CT45A10, SEZ6L2, BLK, RPL9, PTGER2, WNT7B, GABRQ, JAK1, DDX3Y, PCOLCE, IMPDH2, ETFB,
PLEKHO1, EIF3I, RBPJ, FN1, PPP4R4, TUSC1, FOXF1, IL1RN, CACNA1C, CSF3, ANO10, XYLT1, SYTL3, QPCT, RRAS, RPL27A, CD163L1, CAV2, AHR, MT1L, LTBP1, CPNE7, APBB1IP, ATP1A3, PSG2,
CADPS, PDPN, GALNT18, WNT5A, DMKN, GREM1, SMOC1, KRT79, EXT1, PAMR1, SERPINB2, AC244489.1, MAP3K9, SBSN, GDNF, ZNF385D, TXLNGY, GNAI3, XKR8, PLTP, DBI, TMEM156, ILK, PLA2G4A, FBN1,
MGLL, CPNE8, KDM5D, MCTP2, ENPP1, SERPINB7, CLMP, DAB2, TIPE3, CSDE1, HGF, CNGA3, LHX6, PSG4, ZNF541, MAN1A2, ARHGAP36, TBX18, STAC, NT5DC2, LAT, GCGR, AHRR, CALU, RP11-404P21.8,
RNH1, BAALC, UCHL3, MSL3B, RAP1A, ADCY8, RNF112, ITGB3, VTI1B, MMP3, GGT4P, ENOSF1, IL13RA2, RP13-16H11.9, MGAM, NPTXR, FLNC, EIF5A2, AHSA1, MVP, MMP2, MNAT1, EIF2D, BASP1, EHD2,
ADGRG1, SHISAL1, AGAP9, TNC, COL16A1, SRGN, TPBG, NCAM1, EIF1AY, ENPP2, MICAL2, NUMB, FAH, PRKCA, MAP7D3, NLGN4Y, LRRC37A, SH3GL2, PTPRN, TUBB3, GABRB1, RAB13, ZNF521, NOTCH2, UBE2E3,
CREB3L1, ABLIM3, APCDD1L, WLS, SLC6A15, CELSR3, NRIP3, SEMA6D, LRRC15, LRP1, ARL13A, NFASC, SLC6A17, LOXL3, SLC1A1, CT45A5, ADAMTSL1, VASN, UTY, MME, H2AC25, ISM1, COL13A1, EBF2, TTC8

Down-regulated or lower (250):
ABCA13, ABCA3, ABHD12B, AC007325.2, AC007326.1, ADAM19, ADAMTS9, ADGRL2, ADGRL3, ADORA1, AGPAT2, ALDH7A1, ANPEP, APOBEC3G, APOL1, ARHGEF34P, ARHGEF35, ARHGEF5, ATP10A, ATP11A, B4GALNT3, BDH1, BST2, BTG2, C2CD4C,
CALCR, CARD11, CCL5, CCNA1, CDH2, CDO1, CFI, CH17-296N19.1, CHRDL1, CITED4, CMPK2, CNTNAP3, COL18A1, COL24A1, COL4A1, COL4A2, CTSZ, CX3CL1, CXCL6, DACH1, DAPK1, DBN1, DDX19B, DLX5, DMRTA2,
DMTN, DTX3L, E2F7, EBF4, ECHDC2, EDARADD, EFNB2, EGFL7, EIF2AK2, EN1, ENTPD6, EPHA3, EPSTI1, ETNK2, FA2H, FADS2, FAF1, FAM169A, FBLIM1, FBLN1, FOCAD, FOXF2, FUCA2, GAL, GALNT3,
GAS6, GATA4, GFRA1, GLDC, GPC4, GPM6B, GPR158, GPX7, GRHL3, HDHD3, HELZ2, HLA-C, HOXA7, HOXB3, HOXB6, HOXB7, HOXB8, HS6ST2, IFI44L, IFI6, IFIH1, IFIT1, IFIT3, IFITM1, IFITM3,
IFNWP19, IGFBP2, IGFBP4, IRS2, IRX1, ISG15, ITGB4, KCTD15, KRT18, LAP3, LGALS9, LGALSL, LHX1, LPL, LRATD2, LRP5, LSAMP, LY75-CD302, LYNX1, LYPD6B, MAGEC2, MALL, MARCKSL1, ME3, MEGF10,
MELTF, MGAT5B, MID2, MMP28, MOCS1, MPDZ, MTMR1, MUC16, MX1, MX2, MYH10, NEFL, NHERF2, NID1, NKX2-2, NKX2-5, NLGN4X, NMU, NNT, NPFFR2, NRCAM, NRSN2, NSUN5, NTM, NTRK2,
OAS1, OAS2, OAS3, OGDHL, OPLAH, PABPC1P4, PARP12, PARP14, PARP9, PAX2, PAX7, PCDH1, PCDH20, PDLIM4, PDZD4, PIK3AP1, PIPOX, PLEKHA7, PLEKHG1, PLEKHG3, PLPP2, PLSCR1, PLXND1, POU4F1, PREX2,
PRKCQ, PRKX, PRR15, PRSS33, PRSS35, PRTG, PSMB8, PSMB9, PTPRT, PTPRZ1, PYGB, RADIL, RARRES2, RASSF2, RBM38, RBPMS2, RIGI, RNF157, RORB, RPL9P8, RSAD2, SACK1H, SAMHD1, SCUBE2, SERINC2,
SERP2, SERPINB5, SHC2, SIX3, SLC15A3, SLC37A1, SLC4A11, SMO, SORL1, SOX2, SOX21, SOX3, SOX4, SPANXD, SPINT1, SPOCK1, SPP1, STK32B, SULF2, SULT2B1, SYNGR1, SYTL5, TAP1, TBC1D3K, TGFA,
TIMP3, TLR4, TNFSF4, TPM2, TRANK1, TRIM69, TSTD1, TWIST2, UGT1A8, ULK2, VWDE, XAF1, ZFP3, ZIC5, ZNF10, ZNF114, ZNF135, ZNF256, ZNF354A, ZNF354C, ZNF502, ZNF518B, ZNF607, ZNF671, ZNF853

Study: GSE146197
